Organism: Homo sapiens
Source: Enrichr library L1000 Kinase and GPCR Perturbations
Set type: genes differentially expressed after knockdown, knockout, mutation or overexpression of the named gene
Resource: https://clue.io/

Up-regulated or higher (300):
A2M, AAMDC, ABCF2, ABHD5, ACOX1, ADGRL3, ADRB1, AFG2B, AIFM1, APC, APOE, ARFGAP1, ASTE1, ATP1B2, ATP2B3, ATPAF2, BCL2L11, BRD4, BTG4, BTN2A1, BTRC, CAMK4, CARTPT, CATSPERG, CCAR2,
CCDC134, CCIN, CCN4, CCNT1, CCT8, CCT8L2, CDHR5, CDY1, CEACAM1, CEBPZ, CELA2A, CELA3B, CEP290, CHIA, CHRM4, CLEC16A, CNN1, CNNM4, CPEB1, CR1, CRACDL, CRHR1, CRNKL1, CYP2A7P1, DDX49,
DGKE, DGKI, DRICH1, EFHD2, EGR1, EIF3A, EIF3M, EMSY, EPB41L5, ETAA1, ETFA, ETV6, EXOSC1, EXOSC2, FADS1, FAM204A, FAM90A1, FBXO4, FGF7, FH, FKBP1A, FLJ13224, FOXD3, FOXE1, GALT,
GATC, GCAT, GCK, GINS4, GJA5, GLRA1, GOLGA2P5, GPR68, GPR88, GRIN2D, H4C7, HCN4, HCRT, HDGFL3, HERC2, HFE, HOXB6, HOXC11, HOXD9, HR44, HSD3B2, HUNK, IFIH1, IFNGR2, IGF2R,
IK, IL10, IL15RA, INPP4A, INS, IRX4, KANSL2, KATNBL1, KCNIP1, KCNJ12, KCTD20, KHDRBS3, KIF1A, KISS1, KLHL12, KLHL28, LAMB4, LGMN, LIG3, LINS1, LLPH, LMTK2, LOC100130331, LOC100131825, LOC100506571,
LOC390940, LSAMP, MAOB, MCAT, MED31, MID1, MLF2, MMP28, MOXD1, MRPS12, MS4A5, MT3, MT4, MTMR3, MUSK, MYCN, MYF5, MYH7, MYO15A, MYOM2, NAA11, NAB1, NCAN, NCK1, NDUFAF5,
NDUFB7, NEDD4L, NEURL1, NEUROG3, NFKB2, NLRP2, NMRK1, NOCT, NOL3, NOP16, NUDT2, NUP188, NXPH4, OPRM1, OR10H1, OR1G1, OR2S2, OTUD4, P2RX2, P2RY13, P2RY6, PABPC1, PACC1, PACS1, PAK1,
PAPPA2, PAX3, PCDHB8, PDE4A, PDX1, PEX12, PFDN5, PHAF1, PHC1, PIP5K1A, PKLR, PLA2G5, PLEKHA2, PLEKHO2, PNLIPRP1, POPDC3, PPM1F, PPP1R12A, PPP2R2D, PPP4R2, PPP4R4, PPRC1, PPY, PRAMEF11, PRKAB2,
PRPH2, PRPS1L1, PRR14L, PTPN11, PTPRJ, PVT1, PWP2, PYGO1, RAB11FIP1, RAB3B, RANBP2, RASAL2, RBBP9, RBFA, RC3H2, REG1CP, REST, RIMS2, RLBP1, RNF14, ROBO4, RPL15, RPL17, RPL34, RPL4,
RPL7, RPS17, RPUSD2, RSL1D1, RYBP, S1PR5, SARDH, SART3, SCAP, SCYL2, SF3B2, SFSWAP, SH3PXD2A, SIN3B, SIPA1L1, SKI, SLC19A4P, SLC26A3, SLC38A10, SLC66A3, SLC8B1, SMAD4, SMC5, SMG6, SMUG1,
SNCG, SPACA1, SPATA1, SPSB1, SRF, STK17B, STK4, STRN4, SUGCT, SYN3, TAPBP, TAT, TBC1D5, TBCA, TGFBR1, TGS1, TLR2, TLX3, TMEM131L, TNFRSF9, TPH1, TREH, TRHR, TSHZ2, TUBGCP4,
UBA5, UBE3A, UBXN7, URB1, URI1, USP13, USP36, UTP25, WARS2, WNT1, WNT3, XAB2, XCR1, XPNPEP3, XRCC4, XYLB, YIPF4, ZBP1, ZFR2, ZNF16, ZNF280B, ZNF343, ZNF518A, ZNF528, ZNF79

Down-regulated or lower (300):
REPS2 ZFHX2 EPHA1 EXD3 GSTZ1 LRRC49 MCPH1 TPGS2 SAP130 KHDRBS1 SMAGP FRS3 STMN1 EEF1AKMT2 TRPV1 HDAC3 DDX39A FAM186A DENND4B EFR3B GPATCH8 PFKFB4 POU2F1 DCAF11 ADPRM
KCND3 HS3ST3B1 GLMN OR2H1 PAK2 ACOT9 FUT5 MATK MAZ SLC6A20 SCN1B ACTN4 CRYBG2 HCFC1R1 SLC39A1 CCND3 ZZEF1 OTUD7B CIC ATP6V1G2 PGP SAMD14 CENPT NFIX WDR13
SMA4 KCTD2 MINK1 TBC1D29P DSP TRAPPC8 LRRC75B PRKAR2A SPINK5 MRPL57 MAP4K4 STUB1 FCN2 BAAT ZNF613 CHRNA10 CYP2B6 GSTA3 COPS6 BMP8B CYP2A7 MBNL1 GAST DDAH1 EPO
PCNP TRIM26 FN3KRP STT3A CYB561D2 BGN NMT1 TRPV4 UBE2A SKIC2 RHOBTB2 LOC100130741 IHH MYO19 THRA ZNF207 C3 CAMK2B NR2C1 TYMS GALNT14 USPL1 CNN2 PEX6 CCR10
TBC1D22B FANCC OBSL1 GRK6 IKZF4 OR7E36P SHTN1 ESPL1 MGAT1 ADAM17 CELSR3 MAN1A2 CTNNA3 USH1C VASP DNASE1L1 KYAT3 DDX5 NTRK3 TJP3 KPNA3 TUBB SLC25A10 GPR171 PKMYT1
MPL HSD17B11 OGG1 CER1 RAB4B HGFAC CORO1B AGER NOVA1 CD40LG LMF2 PARD6A CRYBB2P1 HYDIN LOC100507424 ERN2 COL7A1 F2RL3 MYOZ3 FUT8 ABCA6 GLP1R IFT140 ATG3 PITPNM1
SH2B1 PRMT2 IRF2BP1 PALB2 PCYT1B SLC7A5 GSTM4 DBNDD1 BTN1A1 OR1A1 UCKL1 GET3 MEPE CYP2A6 ITGA10 STK38 NOS2 TKT PLSCR3 KRT36 LPA CEP170B AMT MFSD6 SMAD9
PIP5K1B IL36RN MYT1 F10 VSX1 RBP3 CAMK2N1 GRIK5 GRINA PPT2 GYPB HRH2 RCAN3 UPK3A LOC145678 KAT8 PFDN6 CYTH2 GNAS TBK1 NUDT7 JTB DLEU2 RARB CAPN11
C3orf18 LIMS3 AGO4 NAA80 MAPK8IP3 RBM4 APOL2 ZIC4 TPI1 NPTXR NME1 SLC16A8 FAAP100 NTAQ1 SLC11A2 KPNA1 CYP2W1 KRTAP5-9 GSC2 AP1B1 BARD1 ZNF165 SSH3 XRCC1 PAGR1
DPF1 PPP3CB TUBG1 CHAF1B CEP162 KPNA6 TPD52L1 SNRPC PPP4C GFOD3P ZBTB14 KCNQ1DN FAM89B ZNF580 RFC4 PDE1A ZGPAT CTDSP1 NRDE2 CD14 SLC6A9 CERT1 TGFBI PFN1 TOE1
IVL PMF1 RAB2A FASTK SCGB1D2 IGHD DDT LSM3 GYPA MBL1P DHX15 TOMM70 EXOC7 PPP3CA PLAA NRF1 GLP2R SLC9A5 PI4KB LINC03124 PIWIL1 PKD2L2 PPFIA4 GRN HMGN2
IGKC NIN ZNF385D NR2F6 KRT8P12 HIP1R SMARCD1 TNFSF12 PHKG1 TUB DOCK5 USP34 SDC4 C13ORF41 RAP1GAP2 FAIM NOC4L TUFM CTNNA1 IGHG1 FANCA SHCBP1L EPS8L2 RAD51D SLC9A6

Gene set: GRIN3A knockdown 96h HEPG2
